Gene list: A549 RUXOLITINIB 10NM 72H
Species: Homo sapiens
Database: Enrichr library Sciplex Drug Perturbation Signatures 2025
Set type: genes differentially expressed after treatment with a drug or compound
Resource: https://jaspar.elixir.no/

Up-regulated or higher (500):
AKAP12 AGR2 KANSL1 FCGBP UBN2 EHBP1 ERC1 IQGAP2 TPM4 DHX57 GRAMD1B TPM1 RIC8B AAK1 BICC1 MAPRE2 HILPDA OGA NR3C1 UTRN DUSP5 GLIS3 N4BP2 VPS35L CAPZB
ANXA11 IGF1R PPP2R5E NR4A2 CNOT10 SMG6 ADAM17 ENSA HSDL2 PPP4R1 TLE5 BNIP3L WIPF1 SIPA1L3 TSG101 NCOA3 EZR GIGYF2 ALG13 DKK1 ARL15 EPB41 NEDD9 LATS2 GBE1
HERPUD2 ARHGEF28 KIF21A ZNF706 NR1D2 MRPS27 ATP1B3 FA2H SLC7A5 WDFY2 PER2 PLSCR4 KLHL5 ANKH AKT3 THSD7A MUC5AC LOC102724023 TOM1L2 ATG10 ATXN3 TSPAN15 TM4SF1 ZNF609 SEPTIN6
PPP3CC YWHAQ PICALM ARMC9 SCAF8 P4HB JUP FOS OSBP CSTPP1 ZCCHC7 GPATCH2L TNS3 MPHOSPH9 MON2 COL4A3 PARP4 TMCC1 TIPARP COPB1 METTL8 ZBTB20 BCLAF1 LPGAT1 TAF15
SMAGP TTC6 MED27 MYADM TCF25 GFPT1 DYRK1A EXT1 MSH3 SOX4 SETBP1 AFF4 NFX1 ATG7 TFPI TBC1D16 BBS9 MYO10 LGR4 RPL13A PCNX2 FAM222B BIRC6 TMEM41B KDM2B
OSBPL3 SLC41A2 SLC38A2 ALDH1A1 BBX FARP1 CACNA1D ABI2 TP63 BRAF SYNRG PAIP2 HECTD4 INPP4A DDX46 NBR1 EIPR1 SCMH1 WDR35 GPRC5A GPCPD1 ARL5B NTN4 BCL2L13 SUZ12
FAM107B NRP1 CNTNAP3B PLCB4 ZFP36L2 ABCC3 MYO18A PLAUR LONP2 DGKH CNKSR2 KIFC3 IP6K2 FAM177A1 APPBP2 TTC28 AMBRA1 SERINC5 FILIP1 NEK7 USP53 RTN4 MICAL2 PKN2 GOLGB1
SYNE2 TMTC2 CLTA CORO1C PALS2 CEP89 WSB1 CACNA2D1 USP34 UACA BAIAP2L1 DSCAML1 ELF3 PRKCE SLC25A21 BMPR1B ATRX PABPC1 SLC2A3 MDM2 PSD3 SINHCAF NUAK2 CAMK1D MAP2K4
IKBKB RNF19A RICTOR MXD4 KIAA0319 ATF6 PTPRF ZNF33B RAB7A UBAC2 MYO1D ARFGEF1 ZFYVE9 SOS1 PHLDB2 FGB ULK1 LDLRAD4 NHSL3 SVIL HERC4 ZFP64 STRN SMYD3 PATJ
PDE3A ST8SIA4 RORA NFAT5 DUSP4 RPS9 RDX GRN DENND4A PDE8A NETO2 MIPOL1 VWA8 AGAP1 MAP3K14 EGR1 PLEKHH2 MAML3 WASL UTY FN1 SCO1 PUM1 DGLUCY DNAH5
EIF4G3 BTBD9 TMEM156 STAT3 ITFG2 ZNF331 CASK BCL2L1 PPM1B SIRT2 CAMK2D RERE PDGFD BICRAL NF1 BCAS1 LRRC41 GOLPH3 SMIM14 SRC OPHN1 CTNND1 CP PIR LGSN
HLCS MGLL TOP3A HDAC9 TCP11L2 RACK1 TXNRD1 GNAQ ESYT2 PHC3 NCEH1 PDLIM5 TECPR2 PPP2R2A RNF103-CHMP3 MYOF HMGCS1 NT5C2 NBAS PLCB1 PLEKHA5 VPS54 MMAB ARID4B PPP6R2
PIKFYVE LSM14A SEMA3A MLLT3 TMOD3 MAPK6 IBTK ALDH3B1 RHOA RPL15 PTGS2 PLCD3 GABRB3 USP24 PCNX4 THSD4 MTHFD1L RAB6A DENND5B SKIL PGRMC2 RPS18 SRGAP1 CHD9 FBXW7
FGG TSEN2 FBXL20 PDXK PPP4R3A LGALS8 MCU DDHD1 ANK3 NR4A3 DOCK9 MUC5B ALCAM FOSL1 SKIC3 MPZL1 PI4KA NBEA FNDC3A NSD2 SLC39A9 NRG1 CCDC57 NIPBL RPL19
IRS1 ERBB2 NR4A1 TMC7 CRIM1 G3BP1 VASP SLC38A1 PDE7A PHYKPL CNTN1 LMCD1 TPT1 LRRK2 BAZ2A ITGB1 HMGCL VOPP1 RBMS2 ARIH1 ZNF37A TCP11L1 ECE1 RPL6 SSBP3
NUCB2 IGFBP4 TBC1D8 G2E3 LITAF KDM3B DSTN ZZZ3 CLINT1 AGO3 CSGALNACT1 PCDH9 MYO9A LDLR XRCC5 TMEM165 ELMO1 RNF169 SMC1A CLOCK TPD52L1 PTP4A2 FGL1 SEZ6L2 ALKBH5
XIAP CPPED1 PTPRK PCED1B ADIPOR2 LTBP1 UNC13A COQ10B BASP1 SMAD2 EZH1 DFFA CRLS1 MAP4K5 CFAP36 PRICKLE2 EPS8 RC3H1 RAB11FIP1 USP54 CYP20A1 TACC2 RASAL2 NECTIN2 TMPRSS4
SNTB1 CLASRP HDGF TRIM66 UEVLD CLIC4 POF1B PAPPA NFE2L2 ERCC1 KIF13B TENM3 PON2 RBM39 CYP24A1 LLGL2 RPL35 SLC16A3 MFGE8 METTL16 TMED10 FXN PLCXD3 SLC35D2 PLCH1
RBBP8 ATP9A ATRN TRPM7 DIPK1A YWHAZ RAPGEF2 EML4 SH3PXD2B ERRFI1 CEP83 ARHGAP26 PHKB PPP4R3B VPS4B BTF3L4 ARHGAP5 TUBD1 SLC25A37 RAB1A NCOA7 PMEPA1 TM9SF3 CPEB4 MYO6
UBAP1 MICU1 NUMB DOP1B ARRB1 RHPN2 UNC13B PROCR SLC22A3 BRD3 SLK FCHSD2 RAB2A TNS4 GALM NEDD4L COA1 SLC2A13 FOXO1 SWAP70 PRPF40B PLXNB2 MLPH TOP2B LIMCH1

Down-regulated or lower (500):
MARK3, KTN1, LRBA, UBB, NDUFB9, PSMD7, CHAF1A, SLC20A2, IPO9, B4GALT5, POTEF, PSIP1, HSPA4, BRIP1, BRCA2, CCDC91, SRFBP1, MTUS1, TKT, ADGRG6, AKAP13, PPP1CA, SPC25, PRC1, PHB2,
BTBD7, MAP1B, MYO19, DNAJC5, RBL1, PCM1, MCCC1, TWSG1, ZFR, MOSMO, RAB10, PARN, FARSA, THRB, CEP128, ADGRL1, ZNF704, RPL27A, HSPA8, TASP1, LRP8, TPI1, FANCA, PPP6R3, TBC1D14,
MGAT5, GSPT1, AKR1C2, CEACAM6, HNRNPR, UVRAG, PPFIA1, RPN1, KRT18, LMTK2, AGMO, PKD1, ARHGAP18, ZMPSTE24, LRRFIP1, KYNU, WAPL, TYW1, CDC42BPA, OCIAD1, CCND1, TESC, WNK1, CST3, NFIA,
GLS2, ANKRD11, DGKD, FAF2, TRIM37, USP15, KDM4A, SEMA3C, RNF216, ANXA4, ABCC2, TBC1D5, KRT81, TUBB, PTTG1IP, DLGAP3, TMTC3, FASN, NACC1, CLPTM1, LHFPL2, SMAD3, GLMN, UXS1, ANXA7,
POLA1, KNTC1, RBM47, MTCH2, YBX1, WBP1L, LPCAT3, ALDH3A1, ATAD5, TET3, ZNF566, VTA1, PARD3, PCDHB16, TOP2A, CALD1, KNOP1, ZFHX3, ECPAS, SPTBN1, PLEC, JMJD1C, PTEN, ITSN2, TAGLN2,
CSTF3, BLVRB, NMRAL1, AUTS2, ZBTB38, NSMCE2, VPS13A, PHF21A, P3H4, CSE1L, NUDC, TMEM223, TEAD1, CREBBP, MELTF, ABCC1, MAP7, SLC39A11, SMIM44, PDE7B, TNPO1, MBNL1, UBE2R2, HECTD1, NRIP1,
XPO1, PROSER3, PM20D1, TOP1, IPO7, BDP1, LPP, WDHD1, COPE, NRCAM, MLLT10, ERBIN, LASP1, FGFR1, GLI2, ASPH, GCN1, TPR, FTL, RPS6, IMMP2L, DDB1, SCD, ATP2B1, HIF1A,
TMPO, CD151, ACIN1, CD99L2, OSBPL10, AKR1C1, TANK, GULP1, CUX1, NCAPG2, TMEM87A, TRAPPC12, DIP2B, LARP4B, ASAP1, TK1, JPT1, TOMM70, ABTB2, TRAPPC9, YME1L1, SPIDR, SLC35F3, GRB2, DIDO1,
DAG1, PPP3CA, RPS14, MUSK, C1RL, AP1G1, SLMAP, RPL32, SLC25A2, WDR43, PRR11, SDHA, MINK1, VDAC2, ATXN1, ACTN4, TGOLN2, LRMDA, MYO1E, PLEKHM3, LRP10, ABTB3, TBC1D4, SNRPB, STARD7,
RNASE3, SPAG9, CEMIP2, CD44, CHORDC1, PARD3B, CCNB1, SPIRE1, ZFAND3, CALR, UGDH, PCNX1, SMC4, DNAJC11, CD81, CCNK, ACBD6, MKLN1, HEATR1, FLNB, KPNB1, GTF2IRD1, NUCKS1, TRIM24, PRRC2C,
IDH1, PKM, LRPPRC, MAP4K3, SRSF4, BUB1, ZMYND8, PTGES3, HDLBP, PDE4B, SSH2, VPS13C, PRIM2, ATP1B1, MLEC, PRDX1, PBRM1, GPX2, CCT3, DCLK2, TUBGCP5, SLC2A6, VMP1, CENPF, SMAD6,
SLC6A6, ATP6AP1, PTPRJ, RTTN, FADS2, AK1, NAA50, ADGRA3, CNNM1, PHACTR4, LAMC1, PTGR1, RARB, GNPDA1, UBE4A, AKR1B1, SLC23A1, CDC42EP4, KRT8, HSP90AA1, CADM2, RPL23A, GPR39, UBL4A, BRI3BP,
HIBCH, PPP1CB, VTI1A, ANAPC5, RREB1, CCNI, NEB, POLR2L, CENPP, BABAM2, PSMD1, TCF7L2, RSL1D1, CMIP, RBM5, RUSC2, ASPM, SRRM1, MELK, RPS29, TALDO1, NPAS2, RPL30, USP32, NFIB,
DENND1A, RECQL, CCDC88A, CANX, NHSL1, FRMD5, UBR5, LATS1, CUL1, MED13L, GAPDH, PCYOX1, SERPINA2, BMPR2, ZNRF3, HACD3, OPA3, CBX5, DBF4, UBE2D2, MCFD2, IL1R1, PCSK6, TSPAN4, RPS5,
CERS6, AZIN1, RAD51B, PAFAH1B1, ACOD1, TRIO, AHNAK2, THADA, PDE4D, MEIS2, MYO1B, PRKDC, COP1, SCN9A, HIBADH, ZNF146, RPS2, RESF1, DENND4C, S100A11, RPL37A, DST, AEBP2, NOP58, PA2G4,
DHRS3, KCNQ5, GCLM, PDIA4, VPS72, NQO1, SENP5, UCK2, USP8, FNDC3B, PUM3, CD63, PLEKHA6, CKAP5, DUSP16, MRPS34, BICDL1, MVP, TGFBR3, PBX1, TANC1, ACSL3, RAPH1, NIPSNAP1, PTBP1,
CRADD, ARNT2, SNX13, TMED3, AKR1C3, GNB1, CELF1, MED15, RARRES1, ENO1, PDZD8, COBL, PHF3, DAND5, MGST3, MKI67, MSI2, VPS53, GPHN, PSMD5, EGFR, RILPL2, SRPK2, CDC27, ARHGAP35,
GALNT2, LRP1B, COX8A, BICD1, SLC19A2, TFRC, ERC2, AFG3L2, ABHD12, CTSL, S100A4, DOCK10, RSPO3, AKR1B10, HELZ, RAD21, BPTF, MIA3, OLA1, SMARCAD1, CAPRIN1, DAPK1, PSMD11, U2SURP, ZSWIM6,
EPS15, CLASP1, TUBA1B, SEPTIN9, FANCI, METTL15, MGST1, SLC3A2, CTSD, RNF168, DNAJA1, ELOVL6, FLNA, WWOX, PARPBP, EFNA5, EPB41L1, PTPRM, PRKD2, BSG, IGF2R, SRRM2, ASTN2, PLEKHA7, TMBIM6,
MMS22L, FHIT, RPTOR, ARHGAP21, ACACA, MORC4, LAMP1, ZNF398, SLC7A11, GRB10, EIF4G1, ZNF121, CCT4, PDIA6, ATP5MC1, NT5C3A, RMND5A, UBR4, IQCB1, STX8, MRPS35, IGSF1, HECW1, RNF43, UBAP2
